Hepatic Compounds Predicted Lifespan-Extending GSE131868 3
Mus musculus, Enrichr library RNAseq Automatic GEO Signatures Mouse

Study: GSE131868
Set type: genes differentially expressed between conditions of a GEO RNA-seq study

Up-regulated or higher (250):
2310022B05Rik, 2310033P09Rik, 4930523C07Rik, 6820431F20Rik, Acsf2, Actr1a, Adprm, Adss1, AI987944, Alg10, Alg13, Ank3, Ano10, Arhgef10, Arhgef2, Arhgef5, Arl6ip6, Arln, Armc10, Armc8, Asic5, Atxn1l, Bag4, BC003965, Bcl3,
Becn1, Bicd1, Bltp3b, Btg2, Camk2g, Casp9, Cbx8, Ccdc66, Ccndbp1, Cd320, Cenpa, Cep19, Cetn2, Cetn3, Chd3, Clec14a, Cnga3, Coa7, Cog8, Commd2, Cryzl1, Cwc22, Cyb561d1, Cyp20a1, Cyp2a5,
Cyp3a11, Cyp4a14, Dalrd3, Dazap1, Dcun1d2, Dennd10, Det1, Dimt1, Dnah14, Dut, Eef1e1, Eif2b1, Elmo2, Enc1, Ensa, Ewsr1, F3, Faim, Fam169b, Fam221b, Fbxl18, Fbxo21, Fbxo28, Fnbp1, Foxp4,
Fus, Gatc, Gbp10, Gca, Gemin5, Ggh, Gins2, GM11518, Gm14586, Gm6710, Gm6793, Gpatch11, Gpatch2l, Gpcpd1, Gpd1l, Gpr137, Gprc5c, H2ac25, Hif1a, Hjurp, Hmbox1, Hmgcr, Ice1, Ier5, Igsf8,
Ing5, Ints3, Iqcc, Iws1, Jkamp, Kansl1, Kat2b, Katnbl1, Elk1, Klhdc7a, Klhl12, L2hgdh, Lias, Lmnb1, Lrba, Lsm11, Lsm8, Mad2l1, Manba, Manea, Mark2, Marveld2, Mcat, Mcu, Mettl3,
Mical2, Micu2, Mid1ip1, Mre11a, Mrps28, Mthfd2, Mtln, Mup9, Myo1c, Myo1h, Nabp1, Nck1, Nfs1, Nip7, Nipal1, Nudt6, Ocln, Id3, Osgin2, Parl, Pcdh1, Pcgf3, Pck2, Pdcl3, Pdgfa,
Pds5a, Pdzd7, Per3, Pex2, Phykpl, Pigc, Pin4, Pip4k2a, Plekha6, Pls3, Pml, Polr2c, Ppan, Ppp1r12c, Prmt5, Prps2, Psat1, Psmc3ip, Psph, Ptcd2, Ptp4a3, Rabggta, Rad51d, Rars2, Rbfa,
Rbm17, Rhot1, Rlim, Rnf19a, Rnf215, Rnf8, Rpl37rt, Rps3a3, Rufy2, Sacm1l, Scfd1, Sestd1, Sf3b4, Sft2d3, Slc3a2, Slc7a1, Slc7a2, Smarcd3, Smim15, Snrnp27, Snx30, Soat2, Sowahb, Sphk1, Sphk2, Spryd3,
Srpk2, St3gal2, St7, Sulf2, Supt20, Taf4, Taf5l, Tagln, Tbc1d1, Tbc1d12, Tbc1d9, Tbp, Tgif1, Tgtp2, Timm17a, Tmem131l, Tmem209, Tmem242, Tnfrsf21, Toe1, Tor1a, Tox4, Tram2, Trim11, Trim13,
Trim26, Trim3, Trmt1, Tti1, Tut4, Ubl4a, Uevld, Wdr11, Xk, Ylpm1, Yrdc, Zbtb45, Zdhhc8, Zfp275, Zfp317, Zfp346, Zfp446, Zfp60, Zfp639, Zfp719, Zfp938, Zfp942, Zfyve21, Zxdb

Down-regulated or lower (250):
2610005L07Rik, Abcb7, Ablim1, Acmsd, Acp5, Adap2, Adgrg2, Adh7, Alas1, Ankrd26, Ankrd37, Anxa6, Apcs, Apoc2l, Apom, Apoo, Ar, Arfip1, Arhgap32, Arhgef26, Arid4b, Arl6ip1, Arvcf, Atad2b, Atp6-ps,
Atp6v0d1, Atp7b, Bag3, BC025446, BC089597, Bhmt, Bnip3, C8a, C8b, C9, Cpb2, Ccdc162, Ccne2, Cd24a, Cd82, Cd93, Cdk2ap2, Cenpo, Cep85l, Ces1c, Chchd7, Ciart, Clpx, Cnot9, Creld2,
Ctr9, Ctsd, Cuta, Cxcl2, Cyp1a1, Cyp2c67, Cyp2c68, Cyp2d26, Cyp2d40, Cyp2f2, Cyp4a12a, Cyp4a12b, Cyp4b1, Ddc, Defb1, Dhfr, Dlx6, Crp, Dtx4, Ednrb, Elovl3, Emc8, Epc1, F2, Fabp4,
Fah, Fam47e, Fkbp2, Flt1, Fth1, Fth1-ps, Galk1, Gamt, Ganab, Gbe1, Gbp11, Gbp6, Gcc2, Ghr, Gla, Gm10163, Gm10376, Gm11407, Gm11410, Gm15807, Gm16867, Gm21596, Gm28438, Gm43743, Gng11,
Gnmt, Golga4, Got2, Gstm7, Gtf2f2, Gtpbp1, H2-K1, H2-Q10, Hba-a1, Hba-a2, Hbb-bs, Hbegf, Hectd2, Hivep1, Hmgn5, Hpn, Hpx, Hspb8, Iigp1, Iigp1c, Il6st, Inhca, Insig2, Irf7, Itih2,
Itih4, Kbtbd7, Khk, Kif21a, Kitl, Klrg2, Ktn1, Kxd1, Lamp1, Ldhd, Lgmn, Lonrf3, Lrg1, Lsm12, Maged2, Pcm1, Mbl2, Mbnl1, Mpeg1, Mrap, mt-Co1, mt-Co2, mt-Co3, mt-Cytb, mt-Nd1,
mt-Nd2, mt-Nd5, mt-Nd6, Mtus1, Mug1, Mup10, Mup13, Mup20, Mup15, Mup7, Mx2, Naprt, Nat8f1, Ndrg1, Ndufa13, Nedd4l, Nnt, Nol9, Nqo1, Nr1h5, Nrxn1, Nsd3, Ntm, Ogfr, Onecut1,
Orm1, Orm2, P4hb, Pdia3, Pdxdc1, Pebp1, Pemt, Pfn1, Phactr2, Pigr, Pkig, Plxna2, Polr2a, Ppp1r3b, Praf2, Prdx4, Prg4, Cap1, Ptpa, R3hdm2, Ranbp2, Rbp1, Rex1bd, Rgs3, Rmdn3,
Rnf144a, Rnf217, Rpl27-ps3, Rrbp1, Rwdd1, Sdf2l1, Sec63, Selenbp2, Sepsecs, Serpina1e, Spp1, Shld2, Slc10a6, Slc25a48, Slc36a1, Slc39a4, Slc39a6, Slc39a8, Slc9b2, Smap2, Smc1a, Smc4, Socs2, Sod1, Srgn,
Ssbp2, St3gal6, St8sia4, Steap4, Sult1e1, Surf4, Synrg, Tceal9, Tfr2, Tgoln1, Tmem86b, Trf, Trim2, Tubb2a, Ubqln4, Ugt2b1, Vkorc1, Vtn, Wfdc21, Zbed6, Zbtb8os, Zfp780b, Zfp964, Zfpm1, Zfyve1
